# CPC006 HCC515 6H-tw 37-10.0

Organism: Homo sapiens
Source: Enrichr library LINCS L1000 Chem Pert
Set type: genes differentially expressed after treatment with a drug or compound
Resource: https://clue.io/

Up-regulated or higher (102):
AASS, ABCA4, ABCC6, ABLIM1, ADCY2, ADH5, AGO2, AKT1, ANXA4, AP3D1, APC, APC2, APOC4, ARHGAP19, ARHGAP22, ASGR2, ASH1L, ATXN10, BIRC2, BRAP, BRCA2, BTD, C19orf53, CCDC144A, CCDC81,
CCHCR1, CCT8L2, CCZ1, CD300A, CD3E, CDC14B, CDC42EP1, CDKN2D, CDV3, CEP76, CILP, COLGALT2, CORIN, CPD, CYLD, DCAF11, DHRS2, ECPAS, EFCAB11, EIF1AX, EIF3M, EPAS1, EPM2A, ERAL1, ESR1,
FAIM, FBXL12, FCGR3B, FLJ42627, FOXG1, FSCN2, GADD45B, GHR, GPATCH1, GPER1, GRN, GTF2H3, GTPBP1, HNRNPA3, HOMER2, HS3ST3A1, ISYNA1, KCNJ3, KLHL21, NKAPD1, NPHP4, PAX4, PDGFRA, PHKA1, PLCE1,
PLS1, PSMB8, PTN, RAB27A, RAP1GAP, RFX5, RHOV, RNASET2, SDHB, SEC63, STIMATE, TANK, TCP11L1, TLCD3A, UGT8, UTP25, ZC3H7B, ZNF783, ZNF787, ZNF79, ZNHIT2, ZNHIT3, ZNHIT6, ZSCAN12, ZSCAN16,
ZYX, ZZEF1

Down-regulated or lower (16):
- KRT5 (keratin 5)
- CASKIN2 (CASK interacting protein 2)
- CACNA1I (calcium voltage-gated channel subunit alpha1 I)
- PGM1 (phosphoglucomutase 1)
- DTNA (dystrobrevin alpha)
- COPS7B (COP9 signalosome subunit 7B)
- KIF14 (kinesin family member 14)
- PTPRC (protein tyrosine phosphatase receptor type C)
- PTPN1 (protein tyrosine phosphatase non-receptor type 1)
- HAVCR1 (hepatitis A virus cellular receptor 1)
- INPP1 (inositol polyphosphate-1-phosphatase)
- ARHGAP25 (Rho GTPase activating protein 25)
- CDK5RAP3 (CDK5 regulatory subunit associated protein 3)
- KRT10 (keratin 10)
- PRKCI (protein kinase C iota)
- DOCK6 (dedicator of cytokinesis 6)
